# GW7647

Organism: Homo sapiens
Source: Enrichr library Proteomics Drug Atlas 2023
Set type: proteins whose abundance changes after treatment with a compound
Resource: https://www.nature.com/articles/s41587-022-01539-0

Up-regulated or higher (147):
ABHD3, ABHD6, ACAA2, ACOT11, ADAT2, ADIRF, ANAPC11, ANGPTL4, ANKS6, ARHGAP26, ARL6IP6, ARMC5, ATP5PF, ATXN2, AUNIP, AZGP1, BACH1, BCL10, BICRAL, BMP4, BOD1, BSDC1, CAT, CCSAP, CEP70,
CHST14, CKM, COX5B, CPN1, CPT1A, DCAF10, DCAF4, DENND11, DGCR2, DHTKD1, DOP1A, DPY30, DSC2, ECH1, EGR1, ELF3, EMP3, ENO1, ERG28, F10, F2, FAAH, FAM117A, FAM117B, FBXL8,
FGFBP1, GAREM1, GON7, GTF3C6, HAL, HBA1, HMGCR, IFI30, IFITM3, IMPA2, INPP5J, JAG1, JPT1, KDELR1, KDM4B, KLF4, KLHL29, KPTN, LAPTM4A, LOXL2, LPCAT3, LRP4, MAN2C1, MARCKSL1, MBOAT2,
MCPH1, MDM2, MRPL12, MYCBP, NAGS, NAP1L1, NDEL1, NR1D1, NUCB1, NUDT14, OTULINL, PAIP2, PEX13, PFDN1, PLA2G6, PLIN2, PLXNB1, PPARD, PRELID1, PRKX, RABGGTB, RALGAPA2, RASA4, RETSAT, RGS12,
RPUSD1, RUNX2, S100A14, S100A2, SEC14L1, SEMA3A, SERINC5, SH2B2, SLC25A20, SLC2A4RG, SOX4, SS18, STK36, STOML1, STX4, TACSTD2, TATDN2, TGFBR3, THBS2, TIMM10, TIMM10B, TIMM9, TINAGL1, TM7SF2, TMED5,
TMEM135, TMEM161A, TMEM242, TMOD2, TMSB10, TOR1AIP2, TSPAN3, TTN, TXNDC16, VGLL4, VKORC1, WDFY2, ZBED2, ZBTB38, ZC3H10, ZC3HAV1L, ZNF267, ZNF503, ZNF700, ZNF711, ZNF766, ZNRF2

Down-regulated or lower (147):
- AFAP1L1 (actin filament associated protein 1 like 1)
- AGO2 (argonaute RISC catalytic component 2)
- ALG10B (ALG10 alpha-1,2-glucosyltransferase B)
- ALG13 (ALG13 UDP-N-acetylglucosaminyltransferase subunit)
- ANAPC16 (anaphase promoting complex subunit 16)
- ANKRD13C (ankyrin repeat domain 13C)
- ANKRD39 (ankyrin repeat domain 39)
- ARF3 (ARF GTPase 3)
- ARG2 (arginase 2)
- ARL4C (ARF like GTPase 4C)
- ARNT2 (aryl hydrocarbon receptor nuclear translocator 2)
- ATG4A (autophagy related 4A cysteine peptidase)
- ATP1B1 (ATPase Na+/K+ transporting subunit beta 1)
- BACH2 (BACH transcriptional regulator 2)
- BAIAP2 (BAR/IMD domain containing adaptor protein 2)
- BAZ2B (bromodomain adjacent to zinc finger domain 2B)
- BBS1 (Bardet-Biedl syndrome 1)
- BBS9 (Bardet-Biedl syndrome 9)
- BFAR (bifunctional apoptosis regulator)
- BLOC1S3 (biogenesis of lysosomal organelles complex 1 subunit 3)
- CAMTA2 (calmodulin binding transcription activator 2)
- CCND1 (cyclin D1)
- CCPG1 (cell cycle progression 1)
- CD82 (CD82 molecule)
- CENPI (centromere protein I)
- CEP290 (centrosomal protein 290)
- CHST12 (carbohydrate sulfotransferase 12)
- CIAO1 (cytosolic iron-sulfur assembly component 1)
- CILP2 (cartilage intermediate layer protein 2)
- CMC1 (C-X9-C motif containing 1)
- CNTRL (centriolin)
- COL6A6 (collagen type VI alpha 6 chain)
- CROCC2 (ciliary rootlet coiled-coil, rootletin family member 2)
- CRY2 (cryptochrome circadian regulator 2)
- CYP4F22 (cytochrome P450 family 4 subfamily F member 22)
- DAP (death associated protein)
- DDX39A (DExD-box helicase 39A)
- DENND2D (DENN domain containing 2D)
- DIPK1B (divergent protein kinase domain 1B)
- DNPH1 (2'-deoxynucleoside 5'-phosphate N-hydrolase 1)
- ELMO1 (engulfment and cell motility 1)
- EPDR1 (ependymin related 1)
- EZH1 (enhancer of zeste 1 polycomb repressive complex 2 subunit)
- FAM185A (family with sequence similarity 185 member A)
- FAM86B2 (family with sequence similarity 86 member B2)
- FKBP1A (FKBP prolyl isomerase 1A)
- FMNL1 (formin like 1)
- GALNT11 (polypeptide N-acetylgalactosaminyltransferase 11)
- GK (glycerol kinase)
- GLMP (glycosylated lysosomal membrane protein)
- GPANK1 (G-patch domain and ankyrin repeats 1)
- HDAC8 (histone deacetylase 8)
- HFM1 (helicase for meiosis 1)
- HM13 (histocompatibility minor 13)
- HNRNPA1 (heterogeneous nuclear ribonucleoprotein A1)
- HPX (hemopexin)
- ING2 (inhibitor of growth family member 2)
- ITPKB (inositol-trisphosphate 3-kinase B)
- ITPRIPL2 (ITPRIP like 2)
- KCNN4 (potassium calcium-activated channel subfamily N member 4)
- KCTD5 (potassium channel tetramerization domain containing 5)
- KIFC3 (kinesin family member C3)
- KMT2B (lysine methyltransferase 2B)
- L3MBTL2 (L3MBTL histone methyl-lysine binding protein 2)
- LRRC49 (leucine rich repeat containing 49)
- LSM5 (LSM5 homolog, U6 small nuclear RNA and mRNA degradation associated)
- MAGEA6 (MAGE family member A6)
- MAGEB1 (MAGE family member B1)
- MAP2K5 (mitogen-activated protein kinase kinase 5)
- MCOLN1 (mucolipin TRP cation channel 1)
- MCRIP2 (MAPK regulated corepressor interacting protein 2)
- MFSD8 (major facilitator superfamily domain containing 8)
- MIGA2 (mitoguardin 2)
- MIIP (migration and invasion inhibitory protein)
- MON1A (MON1 vesicular trafficking associated A)
- MSH5 (mutS homolog 5)
- MYC (MYC proto-oncogene, bHLH transcription factor)
- MYPOP (Myb related transcription factor, partner of profilin)
- NABP2 (nucleic acid binding protein 2)
- NDUFAF6 (NADH:ubiquinone oxidoreductase complex assembly factor 6)
- NEMP1 (nuclear envelope integral membrane protein 1)
- NME4 (NME/NM23 nucleoside diphosphate kinase 4)
- NR1D2 (nuclear receptor subfamily 1 group D member 2)
- NRAS (NRAS proto-oncogene, GTPase)
- OSER1 (oxidative stress responsive serine rich 1)
- PCBP4 (poly(rC) binding protein 4)
- PDE8A (phosphodiesterase 8A)
- PPP1R2 (protein phosphatase 1 regulatory inhibitor subunit 2)
- PRAME (PRAME nuclear receptor transcriptional regulator)
- PRDM2 (PR/SET domain 2)
- PYGM (glycogen phosphorylase, muscle associated)
- RBM48 (RNA binding motif protein 48)
- REV1 (REV1 DNA directed polymerase)
- RFLNB (refilin B)
- RHBDF1 (rhomboid 5 homolog 1)
- RIN3 (Ras and Rab interactor 3)
- RPL27 (ribosomal protein L27)
- SARDH (sarcosine dehydrogenase)
- SBDS (SBDS ribosome maturation factor)
- SERBP1 (SERPINE1 mRNA binding protein 1)
- SERPINE1 (serpin family E member 1)
- SET (SET nuclear proto-oncogene)
- SGSM3 (small G protein signaling modulator 3)
- SLC25A36 (solute carrier family 25 member 36)
- SLC35B2 (solute carrier family 35 member B2)
- SLC35F3 (solute carrier family 35 member F3)
- SLC38A7 (solute carrier family 38 member 7)
- SLC44A2 (solute carrier family 44 member 2 (CTL2 blood group))
- SLC6A8 (solute carrier family 6 member 8)
- SLC6A9 (solute carrier family 6 member 9)
- SMO (smoothened, frizzled class receptor)
- SMPD1 (sphingomyelin phosphodiesterase 1)
- SOX13 (SRY-box transcription factor 13)
- SP4 (Sp4 transcription factor)
- SPCS1 (signal peptidase complex subunit 1)
- SPEG (striated muscle enriched protein kinase)
- SPHK2 (sphingosine kinase 2)
- SRD5A3 (steroid 5 alpha-reductase 3)
- TCHP (trichoplein keratin filament binding)
- TENT4A (terminal nucleotidyltransferase 4A)
- TMEM11 (transmembrane protein 11)
- TMEM184C (transmembrane protein 184C)
- TMEM231 (transmembrane protein 231)
- TNFRSF21 (TNF receptor superfamily member 21)
- TNK2 (tyrosine kinase non receptor 2)
- TRIM11 (tripartite motif containing 11)
- TSR2 (TSR2 ribosome maturation factor)
- TTL (tubulin tyrosine ligase)
- TTLL4 (tubulin tyrosine ligase like 4)
- TTYH3 (tweety family member 3)
- UXT (ubiquitously expressed prefoldin like chaperone)
- VWA5B2 (von Willebrand factor A domain containing 5B2)
- WDR20 (WD repeat domain 20)
- YPEL5 (yippee like 5)
- ZC3HAV1 (zinc finger CCCH-type containing, antiviral 1)
- ZDHHC18 (zDHHC palmitoyltransferase 18)
- ZDHHC2 (zDHHC palmitoyltransferase 2)
- ZFAND2A (zinc finger AN1-type containing 2A)
- ZFAT (zinc finger and AT-hook domain containing)
- ZFP36 (ZFP36 zinc finger CCCH-type)
- ZFYVE28 (zinc finger FYVE-type containing 28)
- ZNF428 (zinc finger protein 428)
- ZNF57 (zinc finger protein 57)
- ZNF580 (zinc finger protein 580)
- ZNF669 (zinc finger protein 669)
- ZNF696 (zinc finger protein 696)
- ZNRF1 (zinc and ring finger 1)
